# Fenofibrate_Hs 766T

Organism: Homo sapiens
Source: Harmonizome dataset Tahoe Therapeutics Tahoe 100M Perturbation Atlas
Set type: drug perturbation
Association: gene-drug perturbation associations by differential expression of gene following drug perturbation
Measurement: gene expression by RNA-seq

Fenofibrate perturbation in Hs 766T cell line (Tahoe Therapeutics)

Increased expression (100):
MYOF FLNB MEF2A TRIO NAMPT MYH9 APLP2 MTSS1 MSN ITGA6 KIAA1217 OGA FNDC3B ENO1 RICTOR PTK2 RBM39 KRT17 CUL4B EZR GPRC5A KDM6A ITCH HSP90AB1 HSPA5
ASPH EMP1 PGK1 CEMIP AHNAK ZNF292 EEF1A1 KMT2E PODXL ESYT2 ARFGEF2 MACF1 PTPN1 B4GALT5 TPM3 YAP1 APP CANX ETS1 PRELID2 HNRNPU PDK3 HIVEP3 ADAMTS16 UBC
KDM3A CTNNA1 SLC5A3 RPL3 PLEC TMSB4X BLCAP CTNND1 NAV2 H1-0 AKAP13 FHIP1A ANLN MYO10 SPAG9 RLF SMAD3 SUCO MAP4K4 PPFIBP1 LGR4 FNIP1 HNRNPA2B1 CSDE1 HERC3
USP9X ARRDC3 NCOR2 NPM1 DIDO1 CD44 AFAP1 SLCO4A1 LAMC1 HSD17B2 KDM5B BHLHE40 CLU SBF2 GOLGA4 YWHAE MCL1 TNIP1 SLC6A6 NBAS DHRS3 PTPRJ TOP1 EIF4G2 SULF1

Decreased expression (100):
CD55, GAPDH, TIMP3, PDLIM5, PALLD, INTS6, ALCAM, HLA-B, TMSB10, HERC4, RPS21, LMO7, GNB1, ZC3HAV1, NDRG1, RPL35A, EGR1, MT2A, ZSWIM6, IFITM3, RASAL2, PPDPF, HSPG2, PRSS23, IFIT2,
DPYD, RPS6, IFITM1, RPS8, MARCKS, IFI6, THBD, FTL, LOC112694756, HMGA2, IGF2, IFI27, WNT2B, FSCN1, EXT1, CNTNAP3, RPL11, RPLP1, ASTN2, PALM2AKAP2, SOX7, CSTB, LRRFIP1, RABGAP1L, EGFR,
RPL34, AGO2, RPS25, SLCO1B3-SLCO1B7, S100A11, RPL39, RPS19, ITGB4, SEMA4A, RPL36, MT1E, VDAC1, SAMD9, S100A9, CDK6, ATF4, RIGI, RPS14, SETX, FTH1, HELZ2, TBCA, ABI3BP, TRIM56, RPLP0,
RPL28, TPT1, RPLP2, RPS13, RPL17-C18orf32, CRK, GNAI2, EIF2S2, HMGA1, ADAMTS6, LMNA, RPL37A, ITPRIPL2, RPL8, DGKH, TMBIM1, SULF2, RPS12, CNRIP1, PLTP, LRRC8A, SHISA5, ANKRD28, LOC102724023, DDX60
